Gene set: Cortex RNA M15 Module (Midnightblue) PMID26900923
Species: Homo sapiens
Database: Enrichr library HDSigDB Human 2021
Study: PMID:26900923
Set type: gene signatures collected for Huntington's disease research
Resource: https://www.hdinhd.org/

Genes (443):
DCUN1D2, ZNF426, USP7, TTC21B, HS2ST1, EIF1B, RBM12B, LCLAT1, VCPIP1, AKIRIN1, AMZ2, USP27X, TMEM38B, MPHOSPH8, CSNK1A1, SENP6, ISG20L2, TENT4B, SRSF10, RMND5A, SLC4A1AP, DNAJB4, GNB5, SRSF7, USP37,
VEZF1, PRPF18, RIC8B, DNAJB11, DONSON, NR1D2, NUP50, TBC1D14, ZNF146, GZF1, PTCHD1, NCBP3, PPAT, ZNF638, SMURF2, DHX29, DNAJC2, DNAJA4, NCK1, KIF3B, SAMTOR, EDRF1, QTRT2, DDX50, EAF1,
SCLT1, NEUROD6, ZNF790, MIS12, TTPAL, AFTPH, ZBTB8B, TRAPPC8, SPAST, RP2, TSLIG3A, TGS1, PSMD11, FCHSD2, EDEM3, HSPA13, PSME4, EHD3, PHOSPHO2, KATNA1, ST7L, DENND5B, RASGEF1A, TAB2, DHX15,
SIRT1, LIN54, YTHDF1, SLMAP, CPD, RSBN1, CRNKL1, STIP1, RPGRIP1L, ZMAT3, SAMD8, KLHDC10, TMED8, SMAP2, ARPC5, SNRNP48, PDIA3, ABCF2, YTHDC2, RSF1, PRKAG2, RNFT1, ASB7, BAG2, ZBTB33,
UBE4A, LIPA, ZUP1, SEC23IP, BRAF, EEA1, CIPC, CDC5L, PUM3, KITLG, CPSF6, ZMYM2, ZBTB44, SLC38A2, ZNF235, YTHDF3, CEP83, ATL2, TEX10, ZNF607, ST7, TARS1, GPBP1L1, BCLAF3, PCYT1A,
ZC3H12C, OCIAD2, PIK3CA, LZTFL1, CTDSPL2, NUFIP2, FBXO33, PIK3R3, SERINC3, RSBN1L, SIRAL2, RPRD1B, DESI2, RPS6KB1, MYADM, DDX31, MBNL1, PICALM, ZBTB26, RABEP1, OSBPL8, GGNBP2, KANSL1L, SPIRE1, CNOT9,
NSRP1, RPRD2, RNF6, SLC35E2B, PPTC7, SMARCA5, IARS1, RANBP2, ARID4A, FLI1, DIMT1, RNF111, WDR26, ABCF2-H2BK1, POLD3, HSP90B1, SYNJ2BP, ZNF667, USPL1, MSL1, ERI1, G2E3, RIF1, ING3, WAPL,
USP38, CBLL1, DYRK1A, MSH6, TRIM33, MPHOSPH10, ZNF655, DDX21, KIAA0825, ORC4, CAMSAP2, SLTM, CDH11, METTL6, MYO9A, TMEM170B, ITCH, ZNF597, ZRSR2P1, ANKIB1, METAP1, UPF2, SENP8, RAP2A, SLC71A1,
TNPO3, AEBP2, DLG1, NOP58, TAF12, INTS6, HERC4, FEM1B, CTCF, MTMR2, ARIH1, ERO1A, UBXN7, E2F6, PDIA6, DCAF12, RBM6, KLHL28, RRN3, USP47, PLEKHA8, RFX7, TMTC3, ZNF260, MINDY2,
NR3C1, ZNF410, FBXO28, ARID2, NKRF, SIN3A, HECA, CMC2, LRRK2, ATG2B, PELI1, DMXL1, PANK3, RBM41, ZNF136, GOLPH3, CTPS1, UBAP1, PPP6R3, FNDC3A, TUT7, HSPA8, CBLL2, RPL7L1, E2F3,
TRMT1L, ADNP, CHSY1, CDC73, AP5M1, NRDC, BPNT1, DLG3, CCDC127, WDR5, ZNF420, ACBD3, PPP4R3A, EIF4E2, SLC35E2A, SLC25A36, MIEF1, LGALSL, ADAM9, EXOG, ZFP62, STAMBPL1, SOS1, PDZD8, DDX19B,
RAB23, LRRTM2, PLEKHA8P1, CAPN7, SLAIN2, EPRS1, RNF185, SCN3B, PCF11, DGCR8, JMY, CSGALNACT2, RNF4, OSBPL6, TOGARAM1, RRN3P2, SRFBP1, NRAS, MTMR1, WASL, SLC30A5, STAG2, CLK1, RB1CC1, HSP90AB1,
AHSA1, TMEM64, ZFYVE9, SWT1, CALR, PPP2R5A, HSPH1, BTBD8, CLK4, ANKRD12, TRIM2, PPIG, RIPOR2, SRP19, DNTTIP2, FAM220BP, UBFD1, UTP4, RBBP5, DCUN1D3, ATP13A3, GTF3C4, NCBP1, RYBP, STT3B,
RNF103, BIRC2, SOS2, HNRNPUL2, RANBP9, ARHGAP12, MIMS1, HIPK3, FAM91A1, HAUS3, CNOT4, PHF23, TSR1, DAAM1, ANKRD50, MORC3, GLMN, OSBP, TMEM185A, SMC3, MED7, ZDHHC9, SMAD5, TBK1, KRIT1,
VIRMA, CEBPZ, ARF6, PDE4D, PIGF, APPL1, XPO1, TRA2A, PATL1, PTEN, KBTBD2, NASP, GDAP2, AGFG1, FCHO2, FAM220A, COG6, USP12, NUDT5, CENPC, ERLIN1, TMEM127, SMCHD1, FKBP4, PCGF6,
ANKRD13C, DDX19A, SMARCC1, TMEM200A, GTF2E2, LIG4, PIAS2, RC3H2, CREB1, HSP90AB3P, AP2B1, CASP8AP2, ZNF333, PHTF2, RBM18, TOX4, UTP15, LSM14A, HNRNPH1, SNX14, PLEKHA3, USP15, TNKS2, MDM2, LEMD3,
GTPBP4, ROCK2, G3BP1, MED14, HSP90B2P, STIM2, SENP5, TMEM67, FAM117B, RWDD4, FSD1L, HNRNPA2B1, RBM27, PWWP2A, MEX3C, ZRSR2, TOLLIP, ELOVL4, EIF3A, ZNF322, SLC35F3, COG4, KPNA6, WDR3, DDX10,
PARG, CDADC1, UBXN4, YTHDC1, THAP2, MAP4K3, GNAI3, CREBRF, BAG5, DERL2, KLHL8, NOL10, CLINT1, PANK2, ETNK1, SMARCAD1, AP1G1, CDK7
